# CPC004 VCAP 24H-menadione-10.0

Organism: Homo sapiens
Source: Enrichr library LINCS L1000 Chem Pert
Set type: genes differentially expressed after treatment with a drug or compound
Resource: https://clue.io/

Up-regulated or higher (161):
AASS, ABCC6, ABCF2, ACAD8, ACAN, ACTB, ADAM17, AK2, AKR1C3, ALMS1, ALX3, AMDHD2, AMPD1, AMPD2, ANGPTL2, ANKRA2, ANO2, ANP32A, APBB1, APMAP, APOE, APPBP2, ARHGAP33, ARID5B, ATP1B2,
ATP5F1D, ATP5MJ, ATXN2L, B9D1, B9D2, BTBD3, BUB1, C11orf71, C1QA, C1QB, CA4, CACNA1I, CACNG4, CACNG5, CALM1, CALM3, CALU, CAPN10, CATSPERG, CAV1, CCDC59, CCDC6, CCKBR, CCL18, CCL25,
CCT8L2, CD244, CDC14B, CDH10, CELF3, CEP131, CEP72, CERS4, CETN1, CHD7, CHD8, CHMP1B, COPZ1, COPZ2, CRHR1, CSNK2A1, CTNNA1, CUL9, CYLD, DDB1, DDX28, DICER1, DPM2, DTNA, E2F2,
EDEM3, EFCAB11, EIF1AX, EIF1B, EN1, EPAS1, EPOR, EPS8L1, ESR1, FAM13A, FAM13B, FAM149B1, FBXL12, FGF5, FOXC2, GINS2, GJB3, GOLGA1, GTSE1, GUCA1A, HADHA, HAUS5, HCG4B, HDAC6, HLA-DRA,
HNF4G, HNRNPA3, HOMER2, IQGAP1, ITCH, JPT2, JUN, KAT6A, KCND3, KIF5C, KLHL21, LMX1B, LOXL1, MAGEB2, MAP2K5, MAP3K7, MAU2, MCFD2, MELK, MPIG6B, NEU2, NOX4, NPR2, NPR3, NPY,
OGFOD3, OGFRL1, OTULINL, P4HTM, PAGR1, PGRMC1, PKP3, PNMA2, POLR1C, PPFIBP2, PPP2R5C, PRCP, PROM1, PTGDR, PTK2B, PUDP, SHB, SKIC2, SPAG7, ST8SIA3, STUM, SYK, SYNGR3, TAF4, TANC2,
TLCD3A, TMEM230, TMEM97, UBQLN2, VWA7, WASHC3, WDTC1, XBP1, ZSCAN5A, ZSWIM1, ZWILCH

Down-regulated or lower (67):
- NGRN (neugrin, neurite outgrowth associated)
- AURKA (aurora kinase A)
- EIF3G (eukaryotic translation initiation factor 3 subunit G)
- CEP57 (centrosomal protein 57)
- FBXO11 (F-box protein 11)
- ACTL7A (actin like 7A)
- PLPP3 (phospholipid phosphatase 3)
- ACHE (acetylcholinesterase (Yt blood group))
- CD86 (CD86 molecule)
- CAPN2 (calpain 2)
- HOXD10 (homeobox D10)
- FKBP4 (FKBP prolyl isomerase 4)
- CUL5 (cullin 5)
- KCNJ13 (potassium inwardly rectifying channel subfamily J member 13)
- TGM1 (transglutaminase 1)
- ECEL1 (endothelin converting enzyme like 1)
- EXOC7 (exocyst complex component 7)
- ARPC3 (actin related protein 2/3 complex subunit 3)
- FASTKD2 (FASTK mitochondrial RNA regulator 2)
- PSMD2 (proteasome 26S subunit ubiquitin receptor, non-ATPase 2)
- IGSF3 (immunoglobulin superfamily member 3)
- MTMR7 (myotubularin related protein 7)
- HECW1 (HECT, C2 and WW domain containing E3 ubiquitin protein ligase 1)
- IFRD2 (interferon related developmental regulator 2)
- GPATCH8 (G-patch domain containing 8)
- TPM1 (tropomyosin 1)
- RFX5 (regulatory factor X5)
- CTSD (cathepsin D)
- DDX47 (DEAD-box helicase 47)
- AUH (AU RNA binding methylglutaconyl-CoA hydratase)
- HNRNPH2 (heterogeneous nuclear ribonucleoprotein H2)
- STC1 (stanniocalcin 1)
- IGFALS (insulin like growth factor binding protein acid labile subunit)
- DNAJB1 (DnaJ heat shock protein family (Hsp40) member B1)
- FGF2 (fibroblast growth factor 2)
- ABCD1 (ATP binding cassette subfamily D member 1)
- EED (embryonic ectoderm development)
- GALR3 (galanin receptor 3)
- BAZ2A (bromodomain adjacent to zinc finger domain 2A)
- NR3C1 (nuclear receptor subfamily 3 group C member 1)
- ART3 (ADP-ribosyltransferase 3 (inactive))
- NUBP2 (NUBP iron-sulfur cluster assembly factor 2, cytosolic)
- BAX (BCL2 associated X, apoptosis regulator)
- ARFIP1 (ARF interacting protein 1)
- MAPKAPK2 (MAPK activated protein kinase 2)
- ASB8 (ankyrin repeat and SOCS box containing 8)
- CLIC4 (CLIC family member 4)
- CPNE1 (copine 1)
- CLINT1 (clathrin interactor 1)
- AHNAK (AHNAK nucleoprotein)
- ME2 (malic enzyme 2)
- DENR (density regulated re-initiation and release factor)
- ULK2 (unc-51 like autophagy activating kinase 2)
- SMNDC1 (survival motor neuron domain containing 1)
- COPB2 (coat protein complex I subunit beta 2)
- CYP1A2 (cytochrome P450 family 1 subfamily A member 2)
- NUP210 (nucleoporin 210)
- ELAVL1 (ELAV like RNA binding protein 1)
- TGM2 (transglutaminase 2)
- GPR107 (G protein-coupled receptor 107)
- MAP2K2 (mitogen-activated protein kinase kinase 2)
- ALDH4A1 (aldehyde dehydrogenase 4 family member A1)
- GPR161 (G protein-coupled receptor 161)
- CHIC2 (cysteine rich hydrophobic domain 2)
- IGF2R (insulin like growth factor 2 receptor)
- CDK10 (cyclin dependent kinase 10)
- ZNF451 (zinc finger protein 451)
